# CPC013 ASC 24H-BRD-K49865102-10.0

Organism: Homo sapiens
Source: Enrichr library LINCS L1000 Chem Pert
Set type: genes differentially expressed after treatment with a drug or compound
Resource: https://clue.io/

Up-regulated or higher (35):
- CACNA1I (calcium voltage-gated channel subunit alpha1 I)
- GTF2E2 (general transcription factor IIE subunit 2)
- NUBP2 (NUBP iron-sulfur cluster assembly factor 2, cytosolic)
- ITGA2 (integrin subunit alpha 2)
- COX7B (cytochrome c oxidase subunit 7B)
- ADSL (adenylosuccinate lyase)
- COX7A2 (cytochrome c oxidase subunit 7A2)
- CDC14B (cell division cycle 14B)
- PIGF (phosphatidylinositol glycan anchor biosynthesis class F)
- KLF3-AS1 (KLF3 antisense RNA 1)
- TMED10 (transmembrane p24 trafficking protein 10)
- ALG6 (ALG6 alpha-1,3-glucosyltransferase)
- CMAS (cytidine monophosphate N-acetylneuraminic acid synthetase)
- CPNE3 (copine 3)
- EDEM1 (ER degradation enhancing alpha-mannosidase like protein 1)
- ABCE1 (ATP binding cassette subfamily E member 1)
- NRIP1 (nuclear receptor interacting protein 1)
- HMOX1 (heme oxygenase 1)
- ADARB1 (adenosine deaminase RNA specific B1)
- ASGR1 (asialoglycoprotein receptor 1)
- CMPK1 (cytidine/uridine monophosphate kinase 1)
- ETAA1 (ETAA1 activator of ATR kinase)
- NR3C1 (nuclear receptor subfamily 3 group C member 1)
- STIMATE (STIM activating enhancer)
- ERG28 (ergosterol biosynthesis 28 homolog)
- BTD (biotinidase)
- IFT74 (intraflagellar transport 74)
- IQGAP1 (IQ motif containing GTPase activating protein 1)
- CYSLTR2 (cysteinyl leukotriene receptor 2)
- AKAP13 (A-kinase anchoring protein 13)
- PRDM5 (PR/SET domain 5)
- PPID (peptidylprolyl isomerase D)
- GYG2 (glycogenin 2)
- MPP3 (MAGUK p55 scaffold protein 3)
- MAPK13 (mitogen-activated protein kinase 13)

Down-regulated or lower (34):
- ABCC6 (ATP binding cassette subfamily C member 6)
- AIMP2 (aminoacyl tRNA synthetase complex interacting multifunctional protein 2)
- ALDH18A1 (aldehyde dehydrogenase 18 family member A1)
- AMD1 (adenosylmethionine decarboxylase 1)
- ARHGAP25 (Rho GTPase activating protein 25)
- BLCAP (BLCAP apoptosis inducing factor)
- C2CD2 (C2 calcium dependent domain containing 2)
- CCL5 (C-C motif chemokine ligand 5)
- CDC40 (cell division cycle 40)
- CENPC (centromere protein C)
- CEP97 (centrosomal protein 97)
- CHMP6 (charged multivesicular body protein 6)
- CLDN7 (claudin 7)
- COX11 (cytochrome c oxidase copper chaperone COX11)
- CRYBB1 (crystallin beta B1)
- DHRS7 (dehydrogenase/reductase 7)
- DNAJC1 (DnaJ heat shock protein family (Hsp40) member C1)
- EHMT1 (euchromatic histone lysine methyltransferase 1)
- EIF4E2 (eukaryotic translation initiation factor 4E family member 2)
- EPS8L2 (EPS8 signaling adaptor L2)
- ERAL1 (Era like 12S mitochondrial rRNA chaperone 1)
- FOLH1 (folate hydrolase 1)
- FOSL1 (FOS like 1, AP-1 transcription factor subunit)
- GNA11 (G protein subunit alpha 11)
- HLA-DMA (major histocompatibility complex, class II, DM alpha)
- IKBKB (inhibitor of nuclear factor kappa B kinase subunit beta)
- LAGE3 (L antigen family member 3)
- LINC01565 (long independently transcribed non-coding RNA 1565)
- SCAND1 (SCAN domain containing 1)
- SH3BP5 (SH3 domain binding protein 5)
- SLC5A6 (solute carrier family 5 member 6)
- SMNDC1 (survival motor neuron domain containing 1)
- URI1 (URI1 prefoldin like chaperone)
- ZC2HC1C (zinc finger C2HC-type containing 1C)
